Organism: Homo sapiens
Source: ChEA3 benchmark signatures
Content: genes that go up after a single transcription factor is knocked out, knocked down or overexpressed (GEO study)

Genes (328):
ABL2, ACSL4, ACTB, ACTG1, ACTN1, ACTR2, ACTR3, ADAM10, ADAM15, ADAMTS18, ADGRF5, ADGRL2, AFAP1, AGO2, AHNAK, AHNAK2, AIDA, AKAP12, ALCAM, ANKRD1, ANKRD52, ANPEP, ANXA1, ANXA2, ANXA5,
APLN, ARF3, ARF4, ARHGDIA, ARPC3, AXL, B2M, B3GNT5, BANF1, BCL2L1, BZW1, CALD1, CALM1, CALM2, CALU, CAP1, CAPZA1, CAV1, CAVIN1, CCN1, CCND1, CCND3, CD109, CD59, CD63,
CD9, CDC50A, CDH2, CDH5, CDKN1A, CELF1, CEMIP2, CEP170, CFL1, CLTC, CNN2, COL18A1, COL4A1, COL4A2, COL5A1, COL5A2, COL8A1, COLGALT1, COPB1, COPB2, CORO1C, CRIM1, CRK, CSRP1, CTNNA1,
CTNNB1, CTNND1, CTSB, CYP51A1, DAPK3, DDX1, DDX3X, DKK3, DLEC1, DLGAP5, DNAJA1, DNAJC3, DNASE1L1, DOCK4, DPYSL3, DST, DSTN, DYNC1H1, DYNC1LI2, DYSF, ECE1, EDN1, EEA1, EFEMP1, EHD1,
EIF3B, EIF4G1, EMP1, ERAP2, ESYT2, ETS1, F2R, FAM168B, FAM43A, FKBP1A, FLNA, FLNB, FLNC, FN1, FNDC3B, FRMD4A, FRMD6, FSCN1, FTL, FZD4, G3BP2, GALNT1, GALNT18, GARS1, GLCE,
GNAI2, GNB4, GNG12, GOLGA3, GOLGA4, GOLT1B, H3-3A, HDLBP, HIPK2, HMGA2, HMGCR, HMGCS1, HSP90AA1, HSPG2, ICAM2, IGF2R, IGFBP5, IGFBP7, IQGAP1, ITGA3, ITGA6, ITGB1, ITPR3, ITPRID2, JAG1,
JUN, KDR, KHNYN, KIF1C, KIT, KITLG, KLF6, KRT7, LAMB1, LAMC1, LASP1, LGALS1, LIMA1, LMNA, LNPEP, LOX, LTBP2, LYPD1, MACF1, MAP1LC3B, MAP4K4, MAPK6, MAPKAP1, MARCHF4, MBTPS1,
MCAM, MCFD2, MCL1, MET, MGAT4A, MLEC, MORF4L1, MSMO1, MSN, MSRB3, MT2A, MYCT1, MYH9, MYL12B, MYO10, NAV2, NEK7, NES, NF2, NGRN, NIBAN2, NID1, NMT2, NQO1, NRAS,
NT5E, OGFRL1, P3H1, P4HB, PALM2AKAP2, PDIA4, PDIA6, PEA15, PFKP, PFN1, PGF, PGM2L1, PIEZO2, PJA2, PLAT, PLEC, PLK2, PLOD2, PLS3, PLSCR4, PLXNA2, PPFIBP1, PPP1R3B, PRRC2B, PRRC2C,
PRSS23, PTK2, PTPN1, PTPN11, PTPN14, PTPRF, PTX3, PVR, PXMP2, QKI, QSOX1, RAB2A, RAB7A, RAI14, RALA, RASA3, RASSF8, RBFOX2, RCC2, RESF1, RFK, RGPD6, RHOA, RHOB, RNF213,
RPS27A, RRBP1, RTN4, S100A6, S1PR1, SAMD4A, SASH1, SCRN1, SEC14L1, SEC23A, SEC62, SEL1L, SEPTIN10, SEPTIN6, SERF2, SERPINE1, SESN3, SGK1, SH3BP5, SLC12A2, SMG1, SMURF2, SNCA, SON, SPARC,
SPCS3, SPIRE1, SPPL2A, SPTAN1, SPTLC2, SQLE, SQSTM1, SRGN, SRPRA, SSR3, STAG2, STX12, SULF2, SUN2, SUSD1, SWAP70, TAGLN, TGFB2, THBD, THBS1, TLN1, TMEM167A, TMEM263, TNFSF4, TOMM20,
TP53INP1, TPM1, TRAM2, TRIO, TSPAN14, TUBA1A, TUBA1B, TUBB2A, TUBB3, TUBB6, TXNDC5, TXNRD1, UAP1, UBC, UBE2D3, UBR4, UGCG, UHMK1, UTRN, VCL, VWF, WDFY3, WDR1, YBX1, YWHAG,
YWHAZ, ZYX, ZZEF1

Experiment: EPAS1 KD HUVEC HUMAN GSE62974 RNASEQ UP
